Organism: Homo sapiens
Source: Harmonizome dataset NIBR DRUG-seq U2OS MoA Box Gene Expression Profiles
Set type: drug perturbation
Association: gene-drug perturbation associations by differential expression of gene following drug perturbation
Measurement: gene expression by RNA-seq

Increased expression (1):
SMIM29

Decreased expression (3):
- DUSP8 (dual specificity phosphatase 8)
- UACA (uveal autoantigen with coiled-coil domains and ankyrin repeats)
- STXBP6 (syntaxin binding protein 6)

Gene set: OB-41-EW79_1uM
Dose=1uM, Liranaftate, Fungal Squalene Monooxygenase Inhibitors targeting SQLE (Novartis, 3936)
Link: https://pubchem.ncbi.nlm.nih.gov/compound/3936
